L-Eflornithine (monohydrochloride)_NCI-H596
Homo sapiens, Harmonizome dataset Tahoe Therapeutics Tahoe 100M Perturbation Atlas

L-Eflornithine (monohydrochloride) perturbation in NCI-H596 cell line (Tahoe Therapeutics)

Set type: drug perturbation
Association: gene-drug perturbation associations by differential expression of gene following drug perturbation
Measurement: gene expression by RNA-seq

Increased expression (100):
- TRIO (trio Rho guanine nucleotide exchange factor)
- SPAG9 (sperm associated antigen 9)
- PGK1 (phosphoglycerate kinase 1)
- HSP90AB1 (heat shock protein 90 alpha family class B member 1)
- FN1 (fibronectin 1)
- USP34 (ubiquitin specific peptidase 34)
- WDR45B (WD repeat domain 45B)
- DST (dystonin)
- ENO1 (enolase 1)
- SERPINE1 (serpin family E member 1)
- LDHA (lactate dehydrogenase A)
- STC1 (stanniocalcin 1)
- CTNNA1 (catenin alpha 1)
- UBA6 (ubiquitin like modifier activating enzyme 6)
- AKAP12 (A-kinase anchoring protein 12)
- COPA (coat protein complex I subunit alpha)
- MKLN1 (muskelin 1)
- DSCAM (DS cell adhesion molecule)
- KMT2E (lysine methyltransferase 2E (inactive))
- WAC (WW domain containing adaptor with coiled-coil)
- ASPH (aspartate beta-hydroxylase)
- ESYT2 (extended synaptotagmin 2)
- MYH9 (myosin heavy chain 9)
- DCBLD2 (discoidin, CUB and LCCL domain containing 2)
- PLOD2 (procollagen-lysine,2-oxoglutarate 5-dioxygenase 2)
- RBM39 (RNA binding motif protein 39)
- RPL11 (ribosomal protein L11)
- FMNL2 (formin like 2)
- VMP1 (vacuole membrane protein 1)
- RPS12 (ribosomal protein S12)
- EEF2 (eukaryotic translation elongation factor 2)
- ATP13A3 (ATPase 13A3)
- RAB1A (RAB1A, member RAS oncogene family)
- NDRG1 (N-myc downstream regulated 1)
- RACK1 (receptor for activated C kinase 1)
- PRRC2C (proline rich coiled-coil 2C)
- SRPK2 (SRSF protein kinase 2)
- KMT2C (lysine methyltransferase 2C)
- GLG1 (golgi glycoprotein 1)
- PNISR (PNN interacting serine and arginine rich protein)
- ANKRD11 (ankyrin repeat domain 11)
- ANO6 (anoctamin 6)
- PKM (pyruvate kinase M1/2)
- ARID4B (AT-rich interaction domain 4B)
- KDM3A (lysine demethylase 3A)
- PPP6R3 (protein phosphatase 6 regulatory subunit 3)
- MT2A (metallothionein 2A)
- NAP1L1 (nucleosome assembly protein 1 like 1)
- RAB6A (RAB6A, member RAS oncogene family)
- CRIM1 (cysteine rich transmembrane BMP regulator 1)
- IGF2 (insulin like growth factor 2)
- NPM1 (nucleophosmin 1)
- TM4SF1 (transmembrane 4 L six family member 1)
- NAP1L4 (nucleosome assembly protein 1 like 4)
- RAB7A (RAB7A, member RAS oncogene family)
- MYOF (myoferlin)
- HERC4 (HECT and RLD domain containing E3 ubiquitin protein ligase 4)
- MATR3 (matrin 3)
- RORA (RAR related orphan receptor A)
- EIF3E (eukaryotic translation initiation factor 3 subunit E)
- RPS16 (ribosomal protein S16)
- TRA2A (transformer 2 alpha homolog)
- PDE4D (phosphodiesterase 4D)
- DNAJC5 (DnaJ heat shock protein family (Hsp40) member C5)
- COL5A2 (collagen type V alpha 2 chain)
- GBE1 (1,4-alpha-glucan branching enzyme 1)
- ZNF292 (zinc finger protein 292)
- SERPINA1 (serpin family A member 1)
- TRIP12 (thyroid hormone receptor interactor 12)
- NIPBL (NIPBL cohesin loading factor)
- BBX (BBX high mobility group box domain containing)
- RPS3 (ribosomal protein S3)
- RTN4 (reticulon 4)
- RERE (arginine-glutamic acid dipeptide repeats)
- HNRNPU (heterogeneous nuclear ribonucleoprotein U)
- PHF3 (PHD finger protein 3)
- CD44 (CD44 molecule (IN blood group))
- RPLP1 (ribosomal protein lateral stalk subunit P1)
- TXNRD1 (thioredoxin reductase 1)
- KDM2A (lysine demethylase 2A)
- CALR (calreticulin)
- ZMYM2 (zinc finger MYM-type containing 2)
- HSP90B1 (heat shock protein 90 beta family member 1)
- NUCB2 (nucleobindin 2)
- KTN1 (kinectin 1)
- CDH11 (cadherin 11)
- DLG1 (discs large MAGUK scaffold protein 1)
- RICTOR (RPTOR independent companion of MTOR complex 2)
- MAP3K2 (mitogen-activated protein kinase kinase kinase 2)
- UBE2D3 (ubiquitin conjugating enzyme E2 D3)
- PDE10A (phosphodiesterase 10A)
- SND1 (staphylococcal nuclease and tudor domain containing 1)
- PITPNC1 (phosphatidylinositol transfer protein cytoplasmic 1)
- SMG1 (SMG1 nonsense mediated mRNA decay associated PI3K related kinase)
- YWHAZ (tyrosine 3-monooxygenase/tryptophan 5-monooxygenase activation protein zeta)
- MARCHF6 (membrane associated ring-CH-type finger 6)
- TPR (translocated promoter region, nuclear basket protein)
- KDM4C (lysine demethylase 4C)
- CD55 (CD55 molecule (Cromer blood group))
- FBL (fibrillarin rRNA 2'-O-methyltransferase)

Decreased expression (100):
GAPDH CANX HMGA2 RAD51B EIF1 GPRC5A CDKAL1 FHIT LAMA4 EFNA5 PABPC1 BAZ2B EGR1 TPT1 ZSWIM6 ATP11A ZNF608 SEMA3A PRKCA PEG10 TMSB10 HIF1A MED13 CHD9 EGFR
PLCB1 ANKRD17 CTNNB1 RPL37 RPS19 CNOT2 LAMC2 ERC2 MYO1E VIM RNF213 GMDS TUT7 SPG11 ARHGAP26 NAMPT FTL PDIA3 PARD3 IGFBP3 EXOC4 PDE8A RPS13 BIRC6 CXCL8
GOLGB1 GARS1 PTPN12 EPS8 ARFGEF2 IMMP2L CDK13 ATXN1 DNAJC1 PRPF38B EIF3A LMO7 S100A10 ALCAM GNB1 CCNI ZBTB20 RPS8 CDH13 HNRNPC KCNMA1 RPL15 RPL35A OGA TM9SF3
KANSL1 DNER TENT5A SGIP1 MAP4K4 NPAS2 RRBP1 RPL31 ACTG1 SLTM HOOK2 ERO1A ATF6 FNDC3B ANXA2 RABGAP1 PCCA ARHGAP29 FAM13A P4HA1 WSB1 ZFAND3 MED13L RSF1 EXT1
